Organism: Homo sapiens
Source: DSigDB
Evidence: expression signature from Connectivity Map microarrays

Up in MCF7 cells (32):
- AKIP1 (A-kinase interacting protein 1)
- ATF3 (activating transcription factor 3)
- BHLHE40 (basic helix-loop-helix family member e40)
- CCNG2 (cyclin G2)
- DDIT3 (DNA damage inducible transcript 3)
- DDIT4 (DNA damage inducible transcript 4)
- DUSP1 (dual specificity phosphatase 1)
- EGR1 (early growth response 1)
- FOS (Fos proto-oncogene, AP-1 transcription factor subunit)
- FOSB (FosB proto-oncogene, AP-1 transcription factor subunit)
- GADD45A (growth arrest and DNA damage inducible alpha)
- GDF15 (growth differentiation factor 15)
- IER2 (immediate early response 2)
- IFIT1 (interferon induced protein with tetratricopeptide repeats 1)
- IRF9 (interferon regulatory factor 9)
- JUN (Jun proto-oncogene, AP-1 transcription factor subunit)
- KLF6 (KLF transcription factor 6)
- KLHL24 (kelch like family member 24)
- LPIN1 (lipin 1)
- MAFF (MAF bZIP transcription factor F)
- MT1F (metallothionein 1F)
- NFIL3 (nuclear factor, interleukin 3 regulated)
- NFKBIA (NFKB inhibitor alpha)
- NR4A2 (nuclear receptor subfamily 4 group A member 2)
- NUAK2 (NUAK family kinase 2)
- OASL (2'-5'-oligoadenylate synthetase like)
- PHLDA1 (pleckstrin homology like domain family A member 1)
- PMAIP1 (phorbol-12-myristate-13-acetate-induced protein 1)
- SLC7A11 (solute carrier family 7 member 11)
- TNFAIP3 (TNF alpha induced protein 3)
- VEGFA (vascular endothelial growth factor A)
- ZFP36 (ZFP36 zinc finger CCCH-type)

Down in PC3 cells (12):
APP, CCNE2, CD46, COMMD10, F2RL1, MAT2A, PRNP, RFC3, RRM1, SRSF1, TAF9B, TMED2

Up in PC3 cells (30):
- ATF3 (activating transcription factor 3)
- CDKN1A (cyclin dependent kinase inhibitor 1A)
- CHAC1 (ChaC glutathione specific gamma-glutamylcyclotransferase 1)
- CXCL2 (C-X-C motif chemokine ligand 2)
- CXCL8 (C-X-C motif chemokine ligand 8)
- DDIT3 (DNA damage inducible transcript 3)
- DDIT4 (DNA damage inducible transcript 4)
- DNAJB9 (DnaJ heat shock protein family (Hsp40) member B9)
- DNAJC3 (DnaJ heat shock protein family (Hsp40) member C3)
- EGR1 (early growth response 1)
- FICD (FIC domain protein adenylyltransferase)
- GPRC5A (G protein-coupled receptor class C group 5 member A)
- HERPUD1 (homocysteine inducible ER protein with ubiquitin like domain 1)
- HSPA5 (heat shock protein family A (Hsp70) member 5)
- HYOU1 (hypoxia up-regulated 1)
- IFIT1 (interferon induced protein with tetratricopeptide repeats 1)
- IFIT2 (interferon induced protein with tetratricopeptide repeats 2)
- JUN (Jun proto-oncogene, AP-1 transcription factor subunit)
- KLHL24 (kelch like family member 24)
- MT1F (metallothionein 1F)
- OASL (2'-5'-oligoadenylate synthetase like)
- PMAIP1 (phorbol-12-myristate-13-acetate-induced protein 1)
- PTGS2 (prostaglandin-endoperoxide synthase 2)
- SDF2L1 (stromal cell derived factor 2 like 1)
- SLC30A1 (solute carrier family 30 member 1)
- SMOX (spermine oxidase)
- STC1 (stanniocalcin 1)
- TGFB2 (transforming growth factor beta 2)
- TNFAIP3 (TNF alpha induced protein 3)
- TRIB3 (tribbles pseudokinase 3)

Compound: bepridil
